# Deforolimus

Organism: Homo sapiens
Source: Enrichr library LINCS L1000 Chem Pert Consensus Sigs
Set type: genes differentially expressed after treatment with a drug or compound
Resource: https://maayanlab.cloud/sigcom-lincs/#/Download

Up-regulated or higher (239):
DPYSL2 ELMO1 NPDC1 MICU1 FBXW4 CEACAM6 WDR13 IRS1 TUBA1A IFITM2 PDK4 MARCKS CYTH1 SYT17 NEDD9 GOLGA8H RIN2 HSPG2 TMSB15A BEX1 ACTA2 ASPH CTDSP1 CSGALNACT1 LRP10
KCNJ15 MLPH GREM1 COG7 IMPDH2 APOD APOLD1 NPC2 ERBB2 PLAU DEPP1 NOP53 FOSB ACTG2 DHRS3 AKAP9 MARCKSL1 PIGV PLCB1 KLHDC2 TM4SF1 INHBA MVP BTG1 CD55
DUSP6 PIK3IP1 MPDZ TCF7L1 DAB2 TCN1 TSPAN4 EFNA1 TPBG HIGD2A CDKN1B LAT2 CREBL2 FAP GPX4 PDGFD LXN CAMK2N1 IGF1R BNIP3L DKK1 FBP1 PROM1 SDC4 IGFBP2
TNS3 LBH CTSF LTBP2 FCGRT NT5E MFAP2 SFRP4 PIN4 CALCOCO1 HDAC6 RNASE1 PRSS23 SEMA3C FOXN3 GSTZ1 SPOCK1 SULF1 ALCAM ALDH1A3 NBR1 PAPSS2 EIF2D TGIF1 JUP
TLE4 SH3BGRL GRN TPP1 SERF2 GAPDH HGSNAT POSTN FZD2 CDK14 SPSB3 SERPINB2 CCNG2 GABRP PFDN5 EIF4B F2R FBN2 ZSWIM8 SORBS3 MFGE8 PBXIP1 EIF3L HSPA2 CCN1
RNF130 CHMP1B PSAP AKR1A1 YPEL5 CCDC28A PTPRE ITGB5 QPCT WDTC1 TFPI YPEL1 MYC TIPARP HSD17B11 CD200 DUSP4 YIPF3 KCNN4 SFRP1 HNMT PLSCR4 ABCC3 PIGP BAZ2B
IGBP1 AMOTL2 HBP1 TAF10 ARMCX1 PNRC1 NRP1 KCNJ2 RABAC1 SLC1A1 CXCL12 PLCB4 TST SEMA5A XYLT1 FSTL1 SLC38A10 THBS1 C2CD5 EFEMP1 EIF3F LETMD1 CCN2 PAN2 MET
CEACAM5 FRAT1 CD9 JMJD1C SLC25A6 CST1 KLHL24 ORAI3 RPL36 EEF2 LDOC1 GSN GALC PDK2 CIRBP TLR4 MAFF NETO2 IFITM3 THBS2 PDCD4 ASPN NPIPA1 TP53 GPR137B
CUL4B PCMTD2 TPM2 SH3BP4 RPS9 SLC2A10 TRIOBP AMIGO2 HLA-B HAUS4 ATP5MC2 MRPS16 MGP TSPAN31 PSIP1 CDK19 TIMP3 MYH9 EDN1 LDB2 CLEC11A RPS25 TRAPPC6A PNMA2 SORBS2
SOX11 PLPP2 TNFSF10 TMEM230 ST3GAL5 ATP9A TARBP1 IRS2 POLD4 HMGA2 RPL13A TMEM50A HDAC5 ATXN1

Down-regulated or lower (239):
IL13RA2 SSX2IP NHERF1 SPOCK2 AUNIP CHST2 FGFR3 PSAT1 NAA15 APOA1 AK4 CCNE1 PNO1 CXCL8 TENT5C PSMD11 PNP POLR3B FABP1 RFC5 GLRX2 DCLRE1C TUBG1 PUS7 MT1M
BNIP3 MRPL58 HSPA4L POLR3K TCF21 DENND1A SLC38A1 DHRS11 PCDH9 DDX39A CYCS HSPD1 EBP EIF3J HSPB8 TIGAR FASTKD3 PSMD14 IDH3A UCHL5 TIMM17A NXT1 PAICS NOLC1 CDC25A
RAD51C CXCL13 RAP1GDS1 UCHL3 DHRS2 C3 NUP85 ARG2 NOP16 FADS1 NSDHL CDC6 GPM6B DENND1B ACAT2 DNAJB1 DNAJC2 PAK1IP1 HEATR3 CDS1 CHODL RAB5IF DKC1 EIF2S2 GCLM
GGCT SPON1 SLN MCM10 GRWD1 CXCL14 TFRC SNRPA1 ARL4A NDUFAF4 EIF5B ENOPH1 EXOSC8 HSPH1 CD320 DHCR7 GCH1 ABCC4 ARPC5L SORD RCHY1 TRIAP1 HILPDA SLC2A5 BAG2
GINS2 SLC39A14 RRP15 DHCR24 RBM38 PPIF CCDC86 XPOT ADH5 CBS MRPS7 ANK2 CYP51A1 TXNDC9 ABHD3 MSMO1 NEFH SLC26A3 GOT1 HMGCS1 MRPS30 YME1L1 GAL MAK16 SKP2
PRDX2 PSMD12 AMMECR1 BCAT1 ASS1 HSP90AA1 ADGRL2 PIR GATAD2A CENPX PSMA4 ZC3HAV1 NELL2 FAH FOXF1 HIGD1A HSPA14 AGT ASNS CHCHD3 LTF EIF5 PLA2G2A TCP1 PHGDH
NOL11 MTERF3 APOB FKBP5 CHPT1 QPRT HMOX1 TAF1A GRPEL1 PEX3 ORC6 ABCG2 FAM216A PCNA DNAJA1 JMJD6 PDSS1 MLLT11 LRP8 SCD IDI1 CYC1 WDR12 TAP1 LMO4
SHMT2 PRPF4 HK2 PSPH ATF3 SQLE PLTP MRPL42 FKBP14 CTH STIP1 ALDOC FASN USP15 KPNA2 CCT2 TMEM100 PCOLCE2 RIOX2 SLC30A1 ATAD2 ODC1 NAT1 SLC7A5 DLD
SLC1A3 LRRC59 KAZN INSIG1 MRTO4 ZC3H15 ELOVL6 METTL8 SLC7A11 NOC3L DBF4 POLR3G IDE RBP1 BRIX1 SYBU PPAT MOCOS AIMP1 PELO IFRD1 JPT1 HSPA9 SRPRB COPS4
CLGN DCTPP1 CACYBP PSMC6 NOP56 DDIT4 SUCLA2 CEBPG CHORDC1 EIF1AX TIPIN NAMPT MFAP4 DNM1L
